Organism: Homo sapiens
Source: BioGRID ORCS
Library: Toronto Knockout version 3 (TKOv3) (CRISPRn, knockout, Cas9)
Format: Pool, positive and negative selection
Genes scored: 17380
Analysis: DrugZ
Hit criterion: Score.1 (Z-score) < -3.0 OR Score.1 (Z-score) > 6.0
Study: Olivieri M (2020), PMID 32649862

Hits (127):
- WHR1 (winged helix repair factor 1): Z-score -24.2
- ERCC8 (ERCC excision repair 8, CSA ubiquitin ligase complex subunit): Z-score -22.6
- GTF2H5 (general transcription factor IIH subunit 5): Z-score -20.9
- UVSSA (UV stimulated scaffold protein A): Z-score -18.1
- POLK (DNA polymerase kappa): Z-score -15.4
- ERCC5 (ERCC excision repair 5, endonuclease): Z-score -14.4
- BTAF1 (B-TFIID TATA-box binding protein associated factor 1): Z-score -13.4
- MAD2L2 (mitotic arrest deficient 2 like 2): Z-score -12.8
- RFWD3 (ring finger and WD repeat domain 3): Z-score -12.4
- ERCC6 (ERCC excision repair 6, chromatin remodeling factor): Z-score -12.2
- CYB5R4 (cytochrome b5 reductase 4): Z-score -12
- XPA (XPA, DNA damage recognition and repair factor): Z-score -11.2
- XRCC1 (X-ray repair cross complementing 1): Z-score -10.9
- PTPA (protein phosphatase 2 phosphatase activator): Z-score -10.6
- ERCC1 (ERCC excision repair 1, endonuclease non-catalytic subunit): Z-score -9.67
- DSCC1 (DNA replication and sister chromatid cohesion 1): Z-score -8.66
- RAD18 (RAD18 E3 ubiquitin protein ligase): Z-score -8.55
- RAD1 (RAD1 checkpoint DNA exonuclease): Z-score -8.5
- PKMYT1 (protein kinase, membrane associated tyrosine/threonine 1): Z-score -8.46
- REV1 (REV1 DNA directed polymerase): Z-score -8.28
- TIPRL (TOR signaling pathway regulator): Z-score -8.14
- ATP8B1 (ATPase phospholipid transporting 8B1): Z-score -7.98
- RTEL1 (regulator of telomere elongation helicase 1): Z-score -7.94
- HUS1 (HUS1 checkpoint clamp component): Z-score -7.73
- EXO1 (exonuclease 1): Z-score -7.64
- REV3L (REV3 like, DNA directed polymerase zeta catalytic subunit): Z-score -7.55
- USP7 (ubiquitin specific peptidase 7): Z-score -7.45
- UBE2M (ubiquitin conjugating enzyme E2 M): Z-score -7.4
- RIC8A (RIC8 guanine nucleotide exchange factor A): Z-score -7.26
- CSNK1A1 (casein kinase 1 alpha 1): Z-score -7.1
- ANKRD49 (ankyrin repeat domain 49): Z-score -7.08
- RAD51D (RAD51 paralog D): Z-score -6.94
- GTF2H4 (general transcription factor IIH subunit 4): Z-score -6.7
- CHTF8 (chromosome transmission fidelity factor 8): Z-score -6.63
- SPTLC1 (serine palmitoyltransferase long chain base subunit 1): Z-score -6.57
- RAD9A (RAD9 checkpoint clamp component A): Z-score -6.45
- CCNC (cyclin C): Z-score -6.41
- UBA3 (ubiquitin like modifier activating enzyme 3): Z-score -6.26
- TXNDC17 (thioredoxin domain containing 17): Z-score -5.89
- FKBPL (FKBP prolyl isomerase like): Z-score -5.85
- UBE2G1 (ubiquitin conjugating enzyme E2 G1): Z-score -5.72
- ANAPC15 (anaphase promoting complex subunit 15): Z-score -5.7
- HMCES (5-hydroxymethylcytosine binding, ES cell specific): Z-score -5.67
- APEX2 (apurinic/apyrimidinic endodeoxyribonuclease 2): Z-score -5.63
- DRAP1 (DR1 associated protein 1): Z-score -5.56
- SCAI (suppressor of cancer cell invasion): Z-score -5.51
- ATG9A (autophagy related 9A): Z-score -5.5
- AUNIP (aurora kinase A and ninein interacting protein): Z-score -5.35
- SLC7A6OS (solute carrier family 7 member 6 opposite strand): Z-score -5.34
- DUT (deoxyuridine triphosphatase): Z-score -5.19
- KEAP1 (kelch like ECH associated protein 1): Z-score -5.14
- UBA5 (ubiquitin like modifier activating enzyme 5): Z-score -5
- UFC1 (ubiquitin-fold modifier conjugating enzyme 1): Z-score -4.94
- PTBP1 (polypyrimidine tract binding protein 1): Z-score -4.88
- FBXW11 (F-box and WD repeat domain containing 11): Z-score -4.85
- BRD9 (bromodomain containing 9): Z-score -4.84
- RAD54L (RAD54 like): Z-score -4.76
- DDX11 (DEAD/H-box helicase 11): Z-score -4.75
- VPS37A (VPS37A subunit of ESCRT-I): Z-score -4.74
- SNAP29 (synaptosome associated protein 29): Z-score -4.69
- GNA13 (G protein subunit alpha 13): Z-score -4.59
- GABPB1 (GA binding protein transcription factor subunit beta 1): Z-score -4.53
- ROCK2 (Rho associated coiled-coil containing protein kinase 2): Z-score -4.52
- TAF13 (TATA-box binding protein associated factor 13): Z-score -4.52
- STAG2 (STAG2 cohesin complex component): Z-score -4.49
- TRAF3 (TNF receptor associated factor 3): Z-score -4.49
- PAWR (pro-apoptotic WT1 regulator): Z-score -4.39
- RNASEH2A (ribonuclease H2 subunit A): Z-score -4.32
- CNOT2 (CCR4-NOT transcription complex subunit 2): Z-score -4.28
- PDS5B (PDS5 cohesin associated factor B): Z-score -4.25
- ELOF1 (elongation factor 1): Z-score -4.24
- HEMK2 (HemK methyltransferase 2, ETF1 glutamine and histone H4 lysine): Z-score -4.15
- TAF11 (TATA-box binding protein associated factor 11): Z-score -4.14
- CDC50A (cell division cycle 50 P4-ATPase accessory subunit A): Z-score -4.13
- BBX (BBX high mobility group box domain containing): Z-score -4.11
- SPTLC2 (serine palmitoyltransferase long chain base subunit 2): Z-score -4.02
- RAD17 (RAD17 checkpoint clamp loader component): Z-score -4.02
- CCS (copper chaperone for superoxide dismutase): Z-score -3.96
- BRCA1 (BRCA1 DNA repair associated): Z-score -3.9
- DNM2 (dynamin 2): Z-score -3.89
- GLMN (glomulin): Z-score -3.86
- INTS10 (integrator complex subunit 10): Z-score -3.84
- ERCC4 (ERCC excision repair 4, endonuclease catalytic subunit): Z-score -3.82
- OTUB1 (OTU deubiquitinase, ubiquitin aldehyde binding 1): Z-score -3.82
- UFSP2 (UFM1 specific peptidase 2): Z-score -3.73
- PAXIP1 (PAX interacting protein 1): Z-score -3.72
- VARS2 (valyl-tRNA synthetase 2, mitochondrial): Z-score -3.69
- MED1 (mediator complex subunit 1): Z-score -3.69
- SMAD4 (SMAD family member 4): Z-score -3.68
- SUZ12 (SUZ12 polycomb repressive complex 2 subunit): Z-score -3.67
- APEX1 (apurinic/apyrimidinic endodeoxyribonuclease 1): Z-score -3.61
- LIG1 (DNA ligase 1): Z-score -3.59
- PARP1 (poly(ADP-ribose) polymerase 1): Z-score -3.59
- XRCC2 (X-ray repair cross complementing 2): Z-score -3.57
- SKA1 (spindle and kinetochore associated complex subunit 1): Z-score -3.57
- ATR (ATR checkpoint kinase): Z-score -3.57
- ARMC5 (armadillo repeat containing 5): Z-score -3.54
- ERCC3 (ERCC excision repair 3, TFIIH core complex helicase subunit): Z-score -3.54
- WNK1 (WNK lysine deficient protein kinase 1): Z-score -3.46
- DNTTIP1 (deoxynucleotidyltransferase terminal interacting protein 1): Z-score -3.45
- ATRIP (ATR interacting protein): Z-score -3.43
- MED16 (mediator complex subunit 16): Z-score -3.43
- PPIL2 (peptidylprolyl isomerase like 2): Z-score -3.37
- LMNB1 (lamin B1): Z-score -3.31
- TADA1 (transcriptional adaptor 1): Z-score -3.31
- PDS5A (PDS5 cohesin associated factor A): Z-score -3.28
- TRAF2 (TNF receptor associated factor 2): Z-score -3.25
- PPP6C (protein phosphatase 6 catalytic subunit): Z-score -3.24
- MARK2 (microtubule affinity regulating kinase 2): Z-score -3.24
- SMARCD1 (SWI/SNF related BAF chromatin remodeling complex subunit D1): Z-score -3.24
- SEPHS1 (selenophosphate synthetase 1): Z-score -3.22
- CKAP2 (cytoskeleton associated protein 2): Z-score -3.21
- PAN2 (poly(A) specific ribonuclease subunit PAN2): Z-score -3.21
- EIPR1 (EARP complex and GARP complex interacting protein 1): Z-score -3.2
- TRAIP (TRAF interacting protein): Z-score -3.19
- TRIM28 (tripartite motif containing 28): Z-score -3.16
- RB1CC1 (RB1 inducible coiled-coil 1): Z-score -3.16
- SLBP (stem-loop histone mRNA binding protein): Z-score -3.16
- SAMD4B (sterile alpha motif domain containing 4B): Z-score -3.14
- MED24 (mediator complex subunit 24): Z-score -3.07
- S1PR2 (sphingosine-1-phosphate receptor 2): Z-score -3.06
- MAPK14 (mitogen-activated protein kinase 14): Z-score -3.04
- TDP2 (tyrosyl-DNA phosphodiesterase 2): Z-score -3.02
- FEN1 (flap structure-specific endonuclease 1): Z-score -3.01
- CLASRP (CLK4 associating serine/arginine rich protein): Z-score -3.01
- NF2 (NF2, moesin-ezrin-radixin like (MERLIN) tumor suppressor): Z-score 6.54
- PTGR1 (prostaglandin reductase 1): Z-score 7.56

Screen: Increased/decreased drug resistance in hTERT-RPE1, Illudin S 30.0 nM
KO of genes with a negative Z-score confers sensitivity to drug KO of genes with a positive Z-score confers resistance to drug
Cells: hTERT-RPE1 (Retinal Pigment Epithelium Cell Line)
Setup: Drug Exposure, 18 Days, Illudin S 30.0 nM
Phenotype: response to chemicals
